Organism: Homo sapiens
Source: Enrichr library Sciplex Drug Perturbation Signatures 2025
Set type: genes differentially expressed after treatment with a drug or compound
Resource: https://jaspar.elixir.no/

Up-regulated or higher (499):
AARS1, AATF, ABCA12, ABHD2, ABHD3, ACADVL, ACTG1, ACTN4, ACVR1B, AFDN, AFF1, AGPAT3, AGR3, AHNAK, AHSA1, AK1, AK3, AKAP1, ALPK1, AMIGO2, ANKIB1, ANKRD28, ANP32A, ANXA9, AOPEP,
AP1S3, APBB2, ARSG, ASAP1, ATP2B4, ATP5F1E, ATP5MC2, ATP5MC3, ATP5MF, ATP6V0E1, ATRNL1, ATRX, B4GALT1, BATF, BBX, BCAS1, BCAS3, BCAS4, BMP7, BMPR2, BRK1, BRWD3, BSG, CA12, CA4,
CABLES1, CACNG4, CALU, CANX, CAPZA1, CAPZA2, CATSPERG, CAV1, CBFA2T2, CBX1, CCN5, CCND1, CCT4, CD2AP, CD63, CDPF1, CDV3, CELSR2, CEMIP2, CERCAM, CERS4, CGN, CHST12, CLDN3, CLIC4,
CLN6, CLTC, CLU, CNKSR3, CNNM4, CNOT4, COASY, COX20, COX5A, COX6A1, COX6B1, COX7A2, CPA6, CSDE1, CST3, CTNND2, CTSD, CTSH, CUEDC1, CYP1B1, CYP24A1, DCDC2, DCTN1, DDB2, DDI2,
DDIT4, DENND1A, DGCR8, DGKZ, DHCR7, DIAPH2, DMWD, DNAJB6, DNAJC13, DNMBP, DPF2, DRC4, DSG2, DST, DTNA, DTNB, ECE1, EEF1A2, EEIG1, EEIG2, EGFL7, EIF2AK3, EIF3H, ELF3, ELP2,
ENAH, ENPP1, ERBB3, ERBB4, ERC1, ERGIC1, ERLIN2, ESRP1, EXD2, EYA2, FAM13B, FHIT, FKBP5, FN1, FOXN3, FOXO3, FRAS1, FTH1, FUCA2, FUS, FXYD3, FZR1, G6PC3, GAPDH, GDE1,
GDF15, GIPC1, GIT2, GK5, GLO1, GLYR1, GNA14, GNAI2, GNAS, GNGT1, GNS, GREB1L, GSTM3, GUSB, H3-3B, H3C4, HACL2, HECTD1, HEXA, HIF1A, HIGD2A, HIPK3, HLA-A, HSPA1A, HSPA4,
HSPB1, HUWE1, IGFBP4, IGFBP5, INPP4B, INVS, IPO4, IQCB1, IQGAP1, IRS1, ITCH, JPT2, KANSL1, KANTR, KCTD20, KDM5B, KIAA0513, KLHL5, KPNA4, KRT19, KRT8, KRT80, KTN1, LAMA4, LARP4,
LDLRAD4, LEPROT, LGALS3, LITAF, LMAN2, LMBRD1, LPP, LRMDA, LRRFIP1, LURAP1L, LY6E, MAGED2, MAP3K1, MAPK10, MAPKBP1, MARVELD2, MBOAT2, MDK, MED13, MED25, METAP2, MFGE8, MGAT4A, MLPH, MOGAT1,
MORF4L2, MRPL13, MRPS18B, MRPS21, MRTFA, MSI2, MSMO1, MSRB2, MTDH, MTF2, MUC16, MXD4, MYADM, MYL6, MYO1D, N4BP2L2, NAV1, NBPF19, NCKAP1, NDFIP1, NDUFA1, NECAB1, NEDD4L, NEMP1, NHS,
NINJ1, NOL8, NONO, NOTCH2, NQO1, NRCAM, NRDC, NSMCE2, NUP58, OS9, OSGIN2, OST4, PACS1, PARD3B, PARD6B, PAWR, PCM1, PCYOX1, PDIA3, PDS5B, PGR, PHACTR4, PHF21A, PHPT1, PHTF2,
PI4KA, PIGU, PIP5K1A, PLD3, PLEKHA5, PLPP2, POLK, POLR1D, POLR3C, POTEF, PPM1D, PPP1R13L, PRDX5, PREX1, PRKAR1A, PRKRIP1, PRLR, PRPF40A, PRXL2A, PSME4, PSMG2, PTK2, PTMS, PTPRE, PTTG1IP,
PXDN, QPRT, RAB14, RAB31, RAB7A, RABGAP1, RABGAP1L, RAD23B, RAD51B, RAP1GDS1, RAPGEF2, RAPGEFL1, RBBP4, RBM47, RBPJ, RDH11, RFX3, RGS17, RGS6, RHOBTB3, RHOD, RHPN2, RMND1, RNASEK, RNF41,
RNF43, RPL12, RPL13A, RPL15, RPL27, RPL28, RPL29, RPL30, RPL31, RPL34, RPL35, RPL37A, RPL39, RPL7, RPLP1, RPS11, RPS12, RPS13, RPS14, RPS15, RPS15A, RPS16, RPS17, RPS18, RPS19,
RPS20, RPS21, RPS23, RPS27, RPS29, RPS3, RPS5, RPS6, RPS9, RSL24D1, RTF1, RTN3, SAMD12, SARS2, SASH1, SCAMP1, SCD, SCMH1, SCPEP1, SCUBE2, SEC24A, SEPTIN11, SEPTIN6, SERF2, SERINC5,
SERPINA3, SETD2, SETD5, SF3B2, SFPQ, SGCG, SGSM2, SHANK2, SHISA5, SIL1, SLC11A2, SLC19A2, SLC1A5, SLC25A1, SLC25A25, SLC25A5, SLC2A6, SLC30A9, SLC37A3, SLC38A2, SLC39A6, SLC4A10, SLC7A5, SMARCC2, SMIM14,
SMIM44, SNX3, SOCS4, SORT1, SPNS1, SPOP, SPTLC2, SQLE, SREBF2, SRI, SSR3, SSR4, ST6GALNAC2, STARD10, STC2, STX12, STX8, SUGP2, SUMF2, SUSD6, SYMPK, SYNRG, SYT1, SYT7, TANC2,
TANK, TAOK1, TBC1D16, TEX264, TFF3, THEM6, THOC7, THRB, TIMP1, TKT, TMBIM4, TMBIM6, TMCC1, TMEM117, TMEM123, TMEM238, TMEM59, TMEM64, TNIP1, TOB1, TOM1L2, TOP6BL, TPBG, TPD52, TPI1,
TRAFD1, TRPC1, TSLIG1, TTC28, TTC8, TUBD1, TXN2, TXNRD1, UACA, UBA52, UBA6, UBAC1, UBC, UBE2E1, UBE2H, UBE2R2, UBL4A, UBR5, UGDH, UGGT2, UNC13B, UNK, USP24, USP32, USP42,
VAV3, VCL, VMP1, WAC, WDR3, WEE1, WIPF1, WNK1, WWC1, WWTR1, XBP1, XIAP, XPO7, XRCC5, XYLT1, ZDHHC9, ZFC3H1, ZHX2, ZKSCAN1, ZMYND11, ZNF609, ZNF704, ZNF730, ZNRF1

Down-regulated or lower (499):
ABCA5, ABHD18, ABL1, ABL2, ABR, ACACA, ACBD6, ACSL3, ACTN1, ADAMTS19, ADARB1, AGAP1, AGO2, AHCTF1, AHCYL2, AKAP13, AKAP8L, ANK3, ANKFY1, ANKLE2, ANKRD11, ANKRD17, ANKS1A, AP2S1, APPBP2,
APRT, AQR, ARB2A, AREG, ARHGAP10, ARHGAP35, ARID1A, ARID1B, ARID4B, ARMC1, ARPC2, ARPP19, ASAP2, ASCC3, ASH1L, ATF6, ATP1B1, ATP2B1, ATP8A2, ATP9A, ATXN1, ATXN10, ATXN7, AVL9, B3GALNT2,
BASP1, BAZ1B, BAZ2A, BAZ2B, BCAS2, BCL2, BICD1, BPTF, BRCA2, BRIP1, BTBD7, CALCR, CAMKMT, CARS1, CASK, CBX5, CCDC170, CCNT2, CDC14A, CDK8, CDR2, CDT1, CELSR1, CENPF, CENPP,
CEP95, CFAP44, CFLAR, CHCHD3, CHD4, CHD8, CHLSN, CHPF, CHSY1, CKAP5, CLASP1, CLINT1, CLSTN2, CMIP, CMSS1, COL4A5, COMMD1, COPB1, COPG2, CPT1A, CREB3L2, CRIP2, CRYBG1, CSAD, CSE1L,
CSTPP1, CTBP2, CTNNA1, CTNNB1, CUX1, CYP20A1, DAAM1, DBF4, DCAF7, DCAKD, DCTN4, DEK, DGCR2, DICER1, DIDO1, DIP2B, DIP2C, DLC1, DLG1, DLG5, DNAJC1, DNM2, DOCK4, DPYD, DROSHA,
DSCAM, DSPP, DYNC1H1, EEF1D, EEF2K, EHBP1, EHMT1, EIF2AK2, EIF3A, EIF3B, ELOF1, EML1, ENOSF1, ENOX2, ENSA, EP400, EPB41, EPB41L2, EPB41L5, EPHA4, ERBIN, ERC2, ESR1, EVL, EXOC4,
EXOC6, EXT1, EZH2, FAF1, FAM168A, FANCA, FBXL20, FBXO21, FGF13, FNBP4, FNDC3B, FOXA1, FOXK2, FOXP1, FREM2, FRMD5, FRYL, FUT8, GAN, GATA3, GATAD2A, GFOD2, GFRA1, GIGYF2, GLCCI1,
GLG1, GMDS, GMEB1, GNA12, GNAQ, GNB1, GOLGB1, GPHN, GPS1, GRB2, GREB1, GSE1, HDGF, HEATR6, HECTD4, HELZ2, HIVEP3, HMGB1, HNRNPC, HNRNPK, HNRNPU, HOOK2, HP1BP3, HS3ST3A1, HSP90AA1,
IFI27, IFI6, IFNAR1, IGF1R, IMMP2L, INO80, INTS8, ISG15, ITGA2, ITGB4, ITPRID2, ITSN2, IVD, IWS1, JAK1, KAT6B, KHDRBS1, KIF13A, KIF1B, KIF1C, KITLG, KMT2A, KMT5B, KPNB1, KRT18,
LARGE1, LLGL2, LONRF2, LPCAT1, LRIG1, LRP1B, LSM14A, LYPD6B, MACF1, MACROD2, MAD1L1, MALRD1, MAN1A2, MAP3K9, MARK3, MAVS, MBTD1, MCCC2, MED13L, MEF2A, MESD, METTL16, MGAT5, MGMT, MKI67,
MKLN1, MLEC, MLLT3, MON2, MREG, MRTFB, MSH3, MTCL2, MYCBP2, MYO10, MYO5C, MYO9A, NAA25, NAALADL2, NACC1, NADSYN1, NALF1, NARS2, NBEA, NCKAP5, NCOA1, NCOA6, NEBL, NECTIN2, NFATC2,
NFIB, NHERF1, NHSL1, NIN, NIPBL, NOLC1, NOP58, NOS1AP, NPAS3, NPDC1, NR2F2, NRP1, NSD1, NT5C2, NUCKS1, NUP210, NUP88, OGA, OPA3, P4HB, PABPC1, PAFAH1B1, PAN3, PANK2, PAPOLA,
PCBP3, PCDH7, PCMT1, PCNT, PDIA6, PEBP1, PFN1, PGCKA1, PHC3, PHF14, PIGL, PITPNC1, PKN2, PLCB1, PLEC, PLEKHA6, PLXDC2, PLXNA4, PMEPA1, POLG2, PPCDC, PPM1E, PPM1G, PPM1H, PPP1R12A,
PPP3CA, PRDM2, PRICKLE2, PRKCA, PRPF6, PRR11, PRRC2B, PSMD12, PTEN, PTGES2, PTP4A2, PTPN1, PTPN12, PTPRG, PUM1, PUM2, R3HDM2, RAB10, RAB21, RAB22A, RAB2A, RAB6A, RABEP1, RABL6, RAD21,
RALGAPA1, RALGAPA2, RANBP17, RAPGEF1, RASAL2, RBM39, RBM4, RBPMS, RDX, REV3L, RFWD3, RNF115, ROCK2, RORA, RPL7A, RPL8, RPRD1A, RPS2, RRP1B, RSF1, RTN4, SAP130, SAP30BP, SAPCD2, SBNO1,
SCARB2, SCCPDH, SDK1, SEC11A, SECISBP2L, SEMA3C, SENP6, SEPTIN9, SERINC1, SET, SETD3, SH3BP5, SIDT1, SIN3A, SIPA1L1, SKA2, SLC24A3, SLC37A1, SLC43A2, SLC44A1, SLC9A2, SLC9A7, SLCO3A1, SMC4, SMG6,
SMURF1, SMYD3, SND1, SNRNP200, SNTB2, SNX14, SNX6, SOX4, SPIDR, SPPL3, SPRED2, SRRM2, STAT3, STAU1, STIM1, STK24, STX6, SULF2, SUPT16H, SUPT6H, SVIL, SYNCRIP, SYTL2, TAF1B, TATDN1,
TBC1D5, TBC1D9, TBCD, TBK1, TBL1X, TCERG1, TCF7L2, TEAD1, TET2, TFF1, THSD4, TIAM1, TLE1, TLN2, TMEM131, TMEM164, TMEM181, TMEM245, TMOD3, TMPO, TMPRSS4, TMTC2, TNPO1, TNPO3, TNRC18,
TOMM20, TPM3, TPR, TRAPPC9, TRIM33, TRIM37, TRIO, TRIP12, TRIQK, TRPS1, TSEN2, TSG101, TUT7, UBE2D2, UBE2E2, UBE3D, UBN2, UBXN2A, UIMC1, UQCRC1, USP13, USP22, USP25, USP8, UVRAG,
VPS13B, VPS53, VPS72, VTI1A, WDPCP, WDR1, WDR45, WDR59, YME1L1, YWHAQ, ZFAND3, ZFHX3, ZFR, ZHX3, ZMIZ1, ZMYM2, ZMYND8, ZNF107, ZNF217, ZNF292, ZNF638, ZNRF2, ZNRF3, ZZZ3

Gene list: MCF7 MC1568 10UM 24H
